Organism: Homo sapiens
Source: Enrichr library LINCS L1000 Chem Pert Consensus Sigs
Set type: genes differentially expressed after treatment with a drug or compound
Resource: https://maayanlab.cloud/sigcom-lincs/#/Download

Up-regulated or higher (238):
ACSL1, AGTR1, AKR1C1, AKR1C2, AKR1C3, ALDH8A1, ALOX5, ANKRD10, APOD, ARG2, ASAH1, ASNS, ASS1, ATF4, BCHE, BLNK, BLVRB, C1QB, CA11, CADPS2, CBS, CCNA2, CCNB1IP1, CCNB2, CD163,
CDC20, CDK1, CDKN3, CEP57, CHAC1, COBLL1, COL3A1, COMT, CPB1, CRYAB, CRYM, CTH, CXCL12, CXCL14, CXCL9, CYFIP2, DCLK1, DCN, DDIT3, DDX10, DDX3Y, DNAJC12, DPP4, E2F2, ECH1,
EIF1AY, EIF4EBP1, ELOVL6, EMX2, ENPEP, ESR1, EVI2A, FAM117A, FAM86B1, FBLN1, FKBP11, FXYD2, G6PD, GCLM, GDF15, GLRX, GLS2, GNG11, GNLY, GNPDA1, GOLPH3L, GOT1, GPNMB, GSE1, GSTT1,
GULP1, HADH, HBD, HERPUD1, HMBS, HMGB3, HMOX1, HOXA5, HOXB2, HOXB6, HOXB7, HOXC10, IFI35, IFI44L, IFIT1, IFT27, IGF1, IL10RA, IMPA2, IPO13, JADE1, JADE2, JCHAIN, KCNS3, KDM5D,
KEAP1, KLRK1, LACTB2, LAGE3, LDOC1, LIPA, LRRC17, LRRC8D, LSM2, LUM, LY6E, LY96, MAOB, MAP7, MBOAT7, MDK, MEIS1, MMP11, MMP2, MMP7, MOCOS, MS4A6A, MTCL1, MTHFD2, NAT1,
NFE2, NFIL3, NNMT, NPY1R, NUP210, NUPR1, NUSAP1, NVL, OLFML3, ORAI3, OSR2, P4HTM, PBLD, PBX1, PCBD1, PCCA, PCCB, PCK2, PCLAF, PCSK1, PDE10A, PDE4D, PDE4DIP, PDGFD, PDZK1,
PEMT, PFKM, PGD, PHGDH, PHYH, PIK3C2B, PIR, PKD2, PLAAT3, PLCB1, POLD2, POLE2, PPP1R1A, PRIM1, PRKAR2B, PROM1, PRUNE2, PSAT1, PSPH, PTPN13, PYCARD, PYCR1, QPRT, RAB13, RAB20,
RBBP8, RCN1, REV3L, RGS2, RIDA, RNF41, RPS4Y1, RSL24D1, S100A4, SALL2, SDHC, SDS, SEL1L3, SESN1, SHMT1, SHMT2, SLC1A4, SLC1A5, SLC38A1, SLC38A2, SLC3A1, SLC3A2, SLC7A11, SLC7A7, SLC7A8,
SMAD1, SNAPC5, SPART, SPON2, SPP1, SQSTM1, STAB1, SVEP1, TBL1X, TDO2, TGFBR3, THAP11, THBS2, THY1, TIMELESS, TIMM17B, TIMM22, TIMM9, TMEM97, TMPRSS3, TMT1A, TNFRSF11B, TNFSF4, TOB1, TOP2A,
TRIB3, TRIM22, TSC22D3, TSEN2, TSKU, TSPAN12, TST, TYMS, VCAM1, XBP1, XCL1, XPOT, ZBTB20

Down-regulated or lower (246):
KLF2, PLXNA1, CD59, LAMA3, NDRG1, EPB41L4B, JUNB, CLCA2, RAC2, RGS13, TUBB4B, LAMC2, SAT1, SPTBN1, KCNK1, MAB21L2, SOX11, AK4, PDZD2, S100A10, LOXL2, BMP2, TSPAN1, FERMT1, TUBB3,
TUBB2A, CXCL8, KLF4, DKK1, MAFF, SERPINB2, ADM, SERPINA3, ASAP1, S100A2, CCN2, CAV2, CDH3, NEFH, KRT14, TM4SF1, GADD45B, EZR, LAMB3, ORM1, SPRR1A, SMYD2, GLTP, MMP9, CSRP2,
SERPINB3, EIF5A, PHLDA1, SLC26A2, SOX9, CNTNAP2, CHI3L2, PLAT, LYPD3, TGFA, TGFB2, KCNN4, FN1, BIK, TGM2, CLDN8, RELB, ALCAM, EGR1, TRIM36, ENC1, PLAU, SPRR1B, TNFAIP3, ANXA3,
CAVIN1, TGFBR2, MSMB, SERPINE1, GNA13, TAGLN2, MMP12, TICAM1, ARAP2, IER2, CADM1, EGFR, ZBED2, CLCA4, EGR3, PTHLH, MICAL2, PLAUR, IL1RN, SPARCL1, GNAQ, LIMA1, ADAM19, GNAS, FLNB,
FSTL3, SDC4, VEGFC, CXCL1, LAMP3, STK38L, KLF5, ROBO1, EFNB2, ARL14, KRT6B, STK17A, PPP1R13L, PALLD, SEMA3C, FABP5, TKTL1, CAPG, PLEK2, GSN, IL18, PMEPA1, PRSS21, UAP1, MAP4K4,
RIPK4, CDH2, PHLDA2, MPPED2, CCL20, RBMS1, ANO1, DMTF1, GJB3, TNC, MYO1B, TNFSF10, KIF5C, HP, TENT5A, TIMP3, MALL, CLIC3, HMGA2, EGR2, FGFBP1, PLOD2, FGFR3, TP63, AREG,
INHBA, IFI27, DUSP6, IL1B, SLC5A6, EREG, RAB38, FBXO11, SPRR2B, FOSB, OLFM4, HSPB1, YWHAZ, ADRB2, TREM1, PI3, RRAS, KDM3A, S100A7, ID4, DSG3, SMC1A, CXCL13, BCL3, GLIPR1,
KLK10, SCGB1A1, LRP4, COL17A1, NKX3-1, EDN3, SLPI, STC1, IL1A, NRIP3, ASAP2, DYNLL1, OXSR1, KLF7, FABP7, TMEM255A, MAPRE1, CD83, HK2, SLC26A3, DCBLD2, AKAP12, SLC31A2, FHL2, SFN,
PKIA, FAM171A1, DSP, KRT16, PLIN3, ITGA6, TACSTD2, CHD7, CSTB, ZC3H12A, F2RL1, JAG1, TSPAN5, AHCYL2, PDE8B, CAV1, ANXA1, COCH, FOSL1, MARCKS, IER3, F3, LPXN, KRT6A, CCN1,
GPRC5A, ALDH1A3, PMP2, EMP1, GPR87, MXRA7, CAB39, MARCKSL1, SLC4A4, TF, CEACAM6, COL7A1, TSC22D2, RALGDS, DEFB4A, SPRR3, PTGER4, EHD4, LIF, LTBP2, SMAGP

Gene set: GZD-824
